BRD-K41899231
Homo sapiens, Harmonizome dataset LINCS L1000 CMAP Chemical Perturbation Consensus Signatures

Set type: small molecule perturbation
Association: gene-small molecule associations by differential expression of gene following small molecule perturbation
Measurement: gene expression by L1000 assay

Increased expression (41):
- CHN1 (chimerin 1)
- DYNC2H1 (dynein cytoplasmic 2 heavy chain 1)
- BANK1 (B cell scaffold protein with ankyrin repeats 1)
- MNS1 (meiosis specific nuclear structural 1)
- IFNAR1 (interferon alpha and beta receptor subunit 1)
- CAPN5 (calpain 5)
- USP3 (ubiquitin specific peptidase 3)
- MUC2 (mucin 2, oligomeric mucus/gel-forming)
- TTC39A (tetratricopeptide repeat domain 39A)
- TOB1 (transducer of ERBB2, 1)
- ZNF44 (zinc finger protein 44)
- GATB (glutamyl-tRNA amidotransferase subunit B)
- MOCS1 (molybdenum cofactor synthesis 1)
- DEFA5 (defensin alpha 5)
- PDE9A (phosphodiesterase 9A)
- SPA17 (sperm autoantigenic protein 17)
- GALNS (galactosamine (N-acetyl)-6-sulfatase)
- HNRNPD (heterogeneous nuclear ribonucleoprotein D)
- CCNB1 (cyclin B1)
- STXBP5L (syntaxin binding protein 5L)
- GAN (gigaxonin)
- LETM1 (leucine zipper and EF-hand containing transmembrane protein 1)
- LIN7A (lin-7 cell polarity scaffold A)
- CENPE (centromere protein E)
- CA12 (carbonic anhydrase 12)
- CDC20 (cell division cycle 20)
- EML1 (EMAP like 1)
- REG1A (regenerating family member 1 alpha)
- IFT56 (intraflagellar transport 56)
- HSD11B2 (hydroxysteroid 11-beta dehydrogenase 2)
- TRHDE (thyrotropin releasing hormone degrading enzyme)
- CHGB (chromogranin B)
- FOXRED2 (FAD dependent oxidoreductase domain containing 2)
- DLD (dihydrolipoamide dehydrogenase)
- GATD3 (glutamine amidotransferase class 1 domain containing 3)
- RABL3 (RAB, member of RAS oncogene family like 3)
- KALRN (kalirin RhoGEF kinase)
- TUBAL3 (tubulin alpha like 3)
- GRM1 (glutamate metabotropic receptor 1)
- EIF3F (eukaryotic translation initiation factor 3 subunit F)
- BRD3OS (BRD3 opposite strand)

Decreased expression (38):
CCL15, ZDHHC6, TIMP1, F11, DNAJA3, RMDN3, PCID2, INSIG1, KIF14, HSD17B7, BIRC7, ALDH1A3, FDPS, SAT1, SLFN12, CRYGC, CYP51A1, HPD, MMP7, FTCD, ZNF557, SULF1, MORC2, HMGCS1, ABLIM3,
SCD, SEMG1, UTP25, SPP2, CSNK1E, S100A5, TLR4, MED13, KCNN4, APAF1, FMO4, CES1, PROZ
